# CPC017 MCF7 6H-zk 164015-10.0

Organism: Homo sapiens
Source: Enrichr library LINCS L1000 Chem Pert
Set type: genes differentially expressed after treatment with a drug or compound
Resource: https://clue.io/

Up-regulated or higher (33):
- AAK1 (AP2 associated kinase 1)
- ACTB (actin beta)
- ADH5 (alcohol dehydrogenase 5 (class III), chi polypeptide)
- ANK1 (ankyrin 1)
- ANXA2P1 (annexin A2 pseudogene 1)
- ATAD2 (ATPase family AAA domain containing 2)
- ATP2B2 (ATPase plasma membrane Ca2+ transporting 2)
- B3GALT4 (beta-1,3-galactosyltransferase 4)
- C6orf62 (chromosome 6 open reading frame 62)
- CDH3 (cadherin 3)
- CFAP68 (cilia and flagella associated protein 68)
- CRTC3 (CREB regulated transcription coactivator 3)
- CRY2 (cryptochrome circadian regulator 2)
- CUL4B (cullin 4B)
- DDR2 (discoidin domain receptor tyrosine kinase 2)
- DMWD (DM1 locus, WD repeat containing)
- DNTTIP2 (deoxynucleotidyltransferase terminal interacting protein 2)
- EIF4B (eukaryotic translation initiation factor 4B)
- GGCX (gamma-glutamyl carboxylase)
- HNRNPR (heterogeneous nuclear ribonucleoprotein R)
- HTR5A (5-hydroxytryptamine receptor 5A)
- NCAPD2 (non-SMC condensin I complex subunit D2)
- PLXNA1 (plexin A1)
- PPP1R14B (protein phosphatase 1 regulatory inhibitor subunit 14B)
- PRDM16 (PR/SET domain 16)
- PRX (periaxin)
- PWP1 (PWP1 homolog, endonuclein)
- RGS5 (regulator of G protein signaling 5)
- RPA1 (replication protein A1)
- RREB1 (ras responsive element binding protein 1)
- STX1A (syntaxin 1A)
- TM9SF2 (transmembrane 9 superfamily member 2)
- TSC22D3 (TSC22 domain family member 3)

Down-regulated or lower (20):
TCERG1, HLA-DMA, LMX1B, NRAS, LPGAT1, GPR161, ATF7IP, TRIB3, CARMIL1, ATRX, LINC01565, SMNDC1, DRD1, TRAPPC6A, CPNE6, CPOX, USP14, POP4, PTPN21, HUS1
